Organism: Homo sapiens
Source: ChEA3 benchmark signatures
Content: genes that go down after a single transcription factor is knocked out, knocked down or overexpressed (GEO study)

Genes (150):
- TIPE1 (TNF alpha induced protein 8 like 1)
- NBEA (neurobeachin)
- SLC5A12 (solute carrier family 5 member 12)
- FAM216A (family with sequence similarity 216 member A)
- PYGL (glycogen phosphorylase L)
- NCOA1 (nuclear receptor coactivator 1)
- HYKK (hydroxylysine kinase)
- CNTD1 (cyclin N-terminal domain containing 1)
- BPIFA4P (BPI fold containing family A member 4, pseudogene)
- OLFML2A (olfactomedin like 2A)
- AGTPBP1 (ATP/GTP binding carboxypeptidase 1)
- SLC16A2 (solute carrier family 16 member 2)
- FAM50B (family with sequence similarity 50 member B)
- ANXA3 (annexin A3)
- RAB37 (RAB37, member RAS oncogene family)
- GRB14 (growth factor receptor bound protein 14)
- AIF1L (allograft inflammatory factor 1 like)
- PJVK (pejvakin)
- ATP4A (ATPase H+/K+ transporting subunit alpha)
- CERK (ceramide kinase)
- PKIA (cAMP-dependent protein kinase inhibitor alpha)
- AGAP11 (ArfGAP with GTPase domain, ankyrin repeat and PH domain 11)
- KIF12 (kinesin family member 12)
- REEP6 (receptor accessory protein 6)
- ZCWPW1 (zinc finger CW-type and PWWP domain containing 1)
- FKTN (fukutin)
- PRAME (PRAME nuclear receptor transcriptional regulator)
- PDSS2 (decaprenyl diphosphate synthase subunit 2)
- IL10RB-DT (IL10RB divergent transcript)
- GXYLT2 (glucoside xylosyltransferase 2)
- SULT2B1 (sulfotransferase family 2B member 1)
- C5 (complement C5)
- UNC13B (unc-13 homolog B)
- KCTD21 (potassium channel tetramerization domain containing 21)
- PKP4 (plakophilin 4)
- ACADL (acyl-CoA dehydrogenase long chain)
- GNG13 (G protein subunit gamma 13)
- SLC25A23 (solute carrier family 25 member 23)
- GPC2 (glypican 2)
- CMTM4 (CKLF like MARVEL transmembrane domain containing 4)
- CDH1 (cadherin 1)
- CFHR4 (complement factor H related 4)
- ABCB4 (ATP binding cassette subfamily B member 4)
- PCDHB10 (protocadherin beta 10)
- FOXN3-AS1 (FOXN3 antisense RNA 1)
- ZNF30 (zinc finger protein 30)
- FAM228B (family with sequence similarity 228 member B)
- CMTM8 (CKLF like MARVEL transmembrane domain containing 8)
- TMEM170B (transmembrane protein 170B)
- SYPL2 (synaptophysin like 2)
- SANBR (SANT and BTB domain regulator of CSR)
- SLCO2A1 (solute carrier organic anion transporter family member 2A1)
- ABLIM1 (actin binding LIM protein 1)
- GAL3ST4 (galactose-3-O-sulfotransferase 4)
- SLC12A8 (solute carrier family 12 member 8)
- CBFA2T3 (CBFA2/RUNX1 partner transcriptional co-repressor 3)
- HTR2B (5-hydroxytryptamine receptor 2B)
- ASZ1 (ankyrin repeat, SAM and basic leucine zipper domain containing 1)
- SLC35D3 (solute carrier family 35 member D3)
- ALDH1A3 (aldehyde dehydrogenase 1 family member A3)
- TUBAL3 (tubulin alpha like 3)
- CCDC144BP (coiled-coil domain containing 144B, pseudogene)
- TBC1D8 (TBC1 domain family member 8)
- RBM24 (RNA binding motif protein 24)
- TRAK2 (trafficking kinesin protein 2)
- PRORP (protein only RNase P catalytic subunit)
- PIGZ (phosphatidylinositol glycan anchor biosynthesis class Z (Gwada blood group))
- ERFE (erythroferrone)
- BRI3BP (BRI3 binding protein)
- UMODL1 (uromodulin like 1)
- HMGCS2 (3-hydroxy-3-methylglutaryl-CoA synthase 2)
- MTARC1 (mitochondrial amidoxime reducing component 1)
- SACS (sacsin molecular chaperone)
- CYP2B6 (cytochrome P450 family 2 subfamily B member 6)
- STK39 (serine/threonine kinase 39)
- MAL (mal, T cell differentiation protein (MAL blood group))
- ASB13 (ankyrin repeat and SOCS box containing 13)
- CD302 (CD302 molecule)
- IGIP (IgA inducing protein)
- VAT1 (vesicle amine transport 1)
- DYNC1I2 (dynein cytoplasmic 1 intermediate chain 2)
- MGLL (monoglyceride lipase)
- AFAP1L2 (actin filament associated protein 1 like 2)
- RBPMS2 (RNA binding protein, mRNA processing factor 2)
- MAP9 (microtubule associated protein 9)
- LINC00572 (long independently transcribed non-coding RNA 572)
- TMOD2 (tropomodulin 2)
- GFRA1 (GDNF family receptor alpha 1)
- PDCD4-AS1 (PDCD4 antisense RNA 1)
- EGLN3 (egl-9 family hypoxia inducible factor 3)
- CDCA3 (cell division cycle associated 3)
- CDYL2 (chromodomain Y like 2)
- BEND6 (BEN domain containing 6)
- SLC16A1 (solute carrier family 16 member 1)
- SPRY4-IT1 (SPRY4 intronic transcript 1)
- CLMN (calmin)
- DISP2 (dispatched RND transporter family member 2)
- RHOBTB1 (Rho related BTB domain containing 1)
- C5AR1 (complement C5a receptor 1)
- RBP7 (retinol binding protein 7)
- BDKRB1 (bradykinin receptor B1)
- OSTM1 (osteoclastogenesis associated transmembrane protein 1)
- XPC (XPC complex subunit, DNA damage recognition and repair factor)
- PCOLCE2 (procollagen C-endopeptidase enhancer 2)
- SPCS2 (signal peptidase complex subunit 2)
- TSACC (TSSK6 activating cochaperone)
- ANKRD36C (ankyrin repeat domain 36C)
- LGALS1 (galectin 1)
- CLGN (calmegin)
- PCDHB14 (protocadherin beta 14)
- EOLA1-DT (EOLA1 divergent transcript)
- FAM171A1 (family with sequence similarity 171 member A1)
- TRIM24 (tripartite motif containing 24)
- REPS2 (RALBP1 associated Eps domain containing 2)
- DFFB (DNA fragmentation factor subunit beta)
- SSX2IP (SSX family member 2 interacting protein)
- LINC01106 (long independently transcribed non-coding RNA 1106)
- IGFBP5 (insulin like growth factor binding protein 5)
- ARHGEF6 (Rac/Cdc42 guanine nucleotide exchange factor 6)
- NFIA (nuclear factor I A)
- REEP1 (receptor accessory protein 1)
- NKX2-3 (NK2 homeobox 3)
- SSB (small RNA binding exonuclease protection factor La)
- IGSF5 (immunoglobulin superfamily member 5)
- ANKRD36B (ankyrin repeat domain 36B)
- ACTL8 (actin like 8)
- GOLGA8B (golgin A8 family member B)
- HTRA1 (HtrA serine peptidase 1)
- SERPINA6 (serpin family A member 6)
- RAB22A (RAB22A, member RAS oncogene family)
- SMKR1 (small lysine rich protein 1)
- TMEM181 (transmembrane protein 181)
- PDCD4 (programmed cell death 4)
- NID2 (nidogen 2)
- DDAH1 (dimethylarginine dimethylaminohydrolase 1)
- ACO1 (aconitase 1)
- GPR180 (G protein-coupled receptor 180)
- ANKRD52 (ankyrin repeat domain 52)
- GABPB2 (GA binding protein transcription factor subunit beta 2)
- PPIP5K2 (diphosphoinositol pentakisphosphate kinase 2)
- CTSB (cathepsin B)
- SSTR5-AS1 (SSTR5 antisense RNA 1)
- ZMAT4 (zinc finger matrin-type 4)
- SPOP (speckle type BTB/POZ protein)
- FLNB (filamin B)
- PAIP2B (poly(A) binding protein interacting protein 2B)
- DANCR (differentiation antagonizing non-protein coding RNA)
- CYP46A1 (cytochrome P450 family 46 subfamily A member 1)
- TNPO3 (transportin 3)
- TTC7B (tetratricopeptide repeat domain 7B)

Experiment: NCOA1 KD HUMAN GSE28645 CREEDSID GENE 888 DOWN
